Lumateperone (tosylate)_LOX-IMVI
Homo sapiens, Harmonizome dataset Tahoe Therapeutics Tahoe 100M Perturbation Atlas

Lumateperone (tosylate) perturbation in LOX-IMVI cell line (Tahoe Therapeutics)

Set type: drug perturbation
Association: gene-drug perturbation associations by differential expression of gene following drug perturbation
Measurement: gene expression by RNA-seq

Increased expression (100):
HSP90B1, HSP90AA1, ERRFI1, WSB1, KDM3A, ERO1A, NPM1, HSPA5, EEF1A1, DTNA, SLC2A3, TPT1, NAP1L1, HSPA8, P4HA1, TRIO, PLOD2, MYO10, ASPH, PTMA, EFNA5, CORO1C, FMNL2, RUNX1, PGK1,
PPP1R15A, CDH13, HOOK2, MYH9, ADM, ITGA6, MAP2K1, EZR, HSPD1, PTK2, ABL2, CANX, AHNAK, HNRNPA2B1, GBE1, NSD2, PTPRJ, YWHAE, PRELID2, ENO1, DYNC1H1, HSPH1, FGFR1, DNAJC5, DNAJA1,
MXI1, HNRNPA1, ESYT2, MGAT5, ELL2, EIF3A, ANXA2, KCNMA1, BZW1, WDR45B, TAF15, USP34, PRKCE, JUN, NGLY1, HNRNPH1, DENR, CTBP2, GFPT1, CALU, PRKDC, POTEF, RBPJ, ZC3HAV1, CAVIN1,
HNRNPU, CCDC47, HSP90AB1, SPATS2L, SPTBN1, LIMCH1, RAB1A, AGAP1, HILPDA, TM4SF1, EIF4B, CD55, TTC3, NDRG1, IRS2, MYO9B, RPL23, RPL7A, RLF, IGF2BP2, TPM4, PHACTR1, PDE8A, HSPA9, DDIT4

Decreased expression (100):
GAPDH, VCL, FRMD6, SMURF2, ADAM19, EGR1, RTN4, CALD1, ENKUR, NEDD4L, MAML2, MMP12, KYNU, ANKRD28, LOC112694756, ERBIN, OSMR, KLF7, GPC6, DDAH1, PTCHD4, NABP1, TSC22D2, HMGA1, CD44,
NPC1, RAI14, CCN2, YBX3, CDK17, PCNX4, ACTN1, NTM, HMGA2, PFN1, HAS2, HDAC9, CD163L1, WDR43, ETS1, KPNA4, TMSB10, FOXP1, CD109, BRIP1, BCAR3, FN1, NF1, MSR1, PHLDA1,
VPS13B, MBD5, VIM, SATB2, NALF1, FTL, ZBTB20, TXNRD1, LIMS1, FGF5, SLC38A2, N4BP2L2, ITGAV, GLMN, PLCB1, ZNF207, TSC22D1, FNDC3B, SPRED1, MAP1B, PPP2R3A, UGCG, NETO1, MT2A, BRD2,
CALM1, TANC2, JMJD1C, SRGAP1, TFPI, NT5E, SPRED2, NRP2, ETV6, CMSS1, SASH1, VGLL3, WWTR1, RBMS1, RIMS2, ZNF804A, TRPS1, TNNC1, UBE2E3, PTBP3, STAU2, STRN3, PHF14, ALCAM, PALM2AKAP2
